Set: CPC006 HA1E 6H-dorsomorphin dihydrochloride-10.0
Species: Homo sapiens
Database: Enrichr library LINCS L1000 Chem Pert
Set type: genes differentially expressed after treatment with a drug or compound
Resource: https://clue.io/

Up-regulated or higher (104):
ACAA2, ADAM17, ADCY9, ADRA1A, ADRB3, AGER, ANAPC5, ANGPT2, ANKRD34C, APOBEC3A, ARHGEF6, ARL4C, ASCC1, ASCL1, ASS1, AURKA, BCL6, C6orf120, CASQ2, CEP76, CLCNKB, COPZ1, CPD, CYP1A2, DECR2,
DICER1, DLD, DNASE2, DOCK6, EDA, ETF1, FUBP1, G6PC2, HCK, HNF4A, HNRNPA3, IDS, IER3IP1, IFT81, IGFALS, IGSF3, IL16, ITCH, ITGA10, ITGA2B, JUN, KCNK15, KIR3DL1, KLHL28, LINC00115,
MRPL24, NOS2, NOTCH2, NPAS1, NPHS1, NPHS2, NR3C1, NR3C2, NR4A3, NRXN2, NUDT7, OGT, OLFM1, OR10J1, PAX4, PDE4DIP, PEBP1, PHC1, PLCE1, PMVK, POLR1HASP, PPP1R13L, PRPF18, PTMA, PTPRF,
RAP2A, RBFOX1, RIPOR1, RRN3, RRN3P1, SNX3, SYNRG, TANK, TBC1D1, TCF12, TGFB2, TLE4, WASHC3, XBP1, ZBTB24, ZNF512B, ZNF839, ZNF84, ZNF93, ZNHIT1, ZNRF4, ZP2, ZPBP, ZRSR2, ZSCAN12,
ZSCAN16, ZYX, ZZEF1, ZZZ3

Down-regulated or lower (206):
ABCA1, ABCA5, ABR, ACAA1, ACADL, ACKR4, ADAM11, ADCK2, ADCY2, ADSL, AHNAK, AICDA, AK2, AKAP13, AKR1C1, AMACR, AMPD3, ANO1, ANO2, ANXA5, AP3S2, APOE, APP, APPBP2, AQP1,
ARHGAP25, ARHGAP26, ARHGAP28, ARHGAP35, ARID5B, ARL4D, ARPC2, ARSL, ASB1, ATP2B3, ATP8B4, AUP1, BBS9, BHLHE40, BLOC1S1, BMP15, BMP2K, BNIP3L, BSPRY, CA12, CAMK1G, CAPRIN1, CARMIL1, CASP3, CCHCR1,
CCKBR, CCL5, CCN2, CCR9, CD163, CD28, CD2BP2, CD4, CDK18, CELF3, CENPC, CEP135, CFLAR, CHIC2, CHM, CLCN4, CLDN11, CLEC16A, CLEC4A, COA1, COL10A1, COL2A1, COL4A3, COL8A1, COPS7B,
COPS8, COPZ2, CRBN, CRISP1, CTRL, CTSH, CYP3A43, CYP4A11, DDX19A, DENND1C, DEPDC5, DGCR11, DICER1, DKK3, DLEC1, DMAC2L, DNAI2, DNAJA3, DNAJC1, DNAL4, DPYSL3, DR1, DYNC2LI1, EGFR, EHMT1,
EIF2B1, ELAC1, EML3, ENGASE, ENTREP3, ENY2, ERVMER34-1, ESR1, FAM162A, FBXO38, FCGBP, FCHSD2, FFAR2, FGFR2, FKSG49, FLOT1, FOXC2, FOXG1, FPR3, FTCD, FUBP1, FZD8, GALNS, GAPDH, GAPVD1,
GBX2, GET1, GFER, GNAO1, GNAS, GOLGA2, GOSR2, GPC4, GPD2, GPX7, GRIK1, GTF2E2, HAND2, HDC, HDGFL3, HESX1, HFE, HLA-B, HOMER2, HOXA2, HROB, HS3ST1, HSD17B11, HSPH1, IQGAP1,
ISOC1, ITGB3BP, ITPR1, JADE2, JMJD6, KHDC4, KIF14, KIF5C, KLF9, KLHL21, LIPA, LYRM1, MAP2K5, MAPKAPK2, MELK, MNAT1, MYL9, MYO10, MYRF, NOSIP, NREP, NUS1P3, OXA1L, PAGR1, PCM1,
PFKL, PHGDH, PIP4K2C, PSIP1, PSMD9, PTK2B, PTPRK, RAB3GAP1, RALA, RBM12B, RECK, RPN1, SESN1, SFN, SGCB, SH3BP5, SLC4A5, SORBS3, SPAG7, STAT3, STAT5B, SYPL1, TCERG1, TMCO1, TP53BP1,
TSR3, TWF2, USP14, XPO7, ZNF586, ZWINT
